# Verapamil-108 mg/kg in Water-Rat-Heart-5d

Organism: Rattus norvegicus
Source: Enrichr library DrugMatrix
Set type: genes differentially expressed in rat or human cells and tissues after a compound
Resource: https://ntp.niehs.nih.gov/drugmatrix/

Up-regulated or higher (297):
Myl3, Khdc4, Fth1, Map3k12, Cd74, Lgals3, HIAT1, Rpl39, Clic5, Capn15, Coq3, Ppif, Dapk1, RGD1561181, Dhdds, Vim, Ccdc141, Baiap2, Pitpnb, Snx33, Psmd2, Tfam, Dlat, Cidea, Cox6a2,
RGD1564906, Sars1, Srsf11, Nomo1, Prkra, Atp6v0e2, Cpt2, Hspb7, Mcrip2, Rpl10, Eif5b-ps1, Ppp4r3a, Zfand6, Mavs, Slc4a1ap, Rab11fip5, Son, Ankrd13c, Rbis, Csrp3, Vegfa, Grpel1, Pcmtd2, Rfx7, Ndufb7,
Bri3, Sdf4, Fkbp1a, Nrbp1, RGD1565889, Park7, Obscn, Glul, Pnrc1, Pnpla2, Mgp, Plin3, Sox18, Ccl5, Map2k5, Pfdn2, Fgf9, Aldh3a2, Chst10, Plat, Ndufb10, Herpud1, Ppp1cb, Mpst, Napg,
Irak1, Fkbp5, Acaa2, Acta1, Zfp36l2, Cd63, Lmod2, Ghdc, Mpdu1, Ppfibp1, Ube2j2, Chkb, Rps6, Abcb6, Tarbp2, Tgoln2, Klf9, Ltap1, Mif, Ccng1, Dhrs7c, Rnaset2, Fyttd1, Casq1, Casq2,
Itgb1bp2, Egln1, Decr1, Slc25a3, Col4a5, Pld2, Popdc2, Adprhl1, Bzw2, Cox5a, Gnao1, Fmc1, Kcna2, Sesn1, Ivd, Rnasek, Npepl1, Hip1, Btbd10, Pde4dip, Kdelr1, Dus1l, Rpl10a, Anxa5, Rps7-ps20,
Atp5mc3, Cdv3l1, LOC100125365, Hand1, Mlip, Hadhb, Mrps27, Nudt7, Chchd3, Urod, Ivns1abp, Isca1, Rufy1, Cops4, Alpk3, Gpihbp1, Slc25a30, Reck, Cd36, Use1, Smad5, Npm1, Mag, Sulf2, Gabarap,
Nek7, Mrps5, Tpt1, Eif3h, Uqcrh, Ccdc28a, Pmpca, Dnlz, Usp2, Gypc, Sorbs1, Rpsa, Nnt, Ldaf1, Mtarc2, Bsg, Rapgef5, Cav1, Rps17, Pop5, Hrg, Ltbp4, Luc7l2, Psme1, Ddit4l,
Slc7a6, Cox10, Dennd5a, Tceal9, Tspan12, Rnf166, Npy, Mxd4, Cltc, Ndufv2, Tsc22d3, Mfn2, Pdlim1, Mybpc3, Gpcpd1, Acot13, Clta, Nfe2l2, Rmdn1, Ciao2b, Prodh1, Zc3h15-ps3, Dsp, Penk, Efr3a,
Htra3, Vps51, Bpgm, Tmed2, Ip6k1, Dnpep, Dusp11, Rpl32, Baat, Hprt1, Kcnt1, Inhbe, Pbld1, Smim7, Nlgn2, Hmga2, Selenow, Laptm4b, Nme2, Snrpel1, Cops2, Akt2, Scn4a, Abhd8, Tacr1,
Gldc, Ptp4a3, Ifngr1, Nptxr, Kmt2b, Rilpl2, Nfe2l1, Adora3, S100a4, Trappc13, Gask1b, Vdac2, Pecr, Bpnt1, Mrps15, Nr0b2, Tnni3, Icam1, Anxa2, Tpd52l1, Sparcl1, Foxa3, Banf1, Dstn, Tmed9,
Gclm, Lamp1, Sult1a1, Etfb, Mmp2, Txnip, Rps15, Lamb2, Spop, Gsta2, Timm10, Dars1, Rack1, Prph, Serpini2, Ndufa10l1, Dgat2, RGD1561639, Tns1, Araf, Ndufs2, Gstp1, Nol3, Ctbs, Dmac1,
Alas1, Asxl1, Cxxc5, Pnrc2, Nrbp2, Acp6, Atp5mf, Pdp1, Stard7, Scn1b, S100a9, Slu7, Rps19, Prdx2, Med1, Scn7a, Gpx3, Dnaaf9, Dnajc15, Wbp1l, Rps5, Phyhip

Down-regulated or lower (303):
Abra, Acadl, Acadm, Acads, Acadvl, Acsl1, Acta2, Actn2, Adamts1, Agl, Agrn, Akr1a1, Akr1b1, Amfr, Anapc11, Anapc5, Anp32e, Apln, Apoo, Aqp7, Arf4, Arid2, Arl2bp, Atf3, Atp1b1,
Atp5f1a, Atp5f1c, Atp5f1d, Atp5mc1, Atp5pb, Atp5po, Atp6v1c1, Babam2, Bckdhb, Bckdk, Bmal1, Btbd1, Btg2, C18h18orf32, Ca14, Calm3, Cavin1, Cavin2, Cavin3, Ccn2, Ccnd2, Cd1d1, Cdc42, Cdc5l, Cfl1,
Cisd1, Cisd2, Clic2, Clp1, Clu, Coa5, Col4a1, Col5a1, Col5a3, Col6a1, Cops6, Copz1, Cox14, Cox7a2l, Cox8b, Cpt1b, Crat, Csde1, Cul3, Cycs, Ddi2, Depp1, Dffa, Dlc1, Doc2g,
Dot1l, Dpagt1, Dram2, Dusp2, Dusp3, Dync1li2, Echs1, Eef1b2, Eef1g, Ehd2, Eif2s1, Eln, Esd, Fads3, Fermt2, Fhl2, Fitm2, Flna, Fos, G0s2, Gadd45a, Gars1, Gbe1, Gfpt2, Gja1,
Glod5, Gnb1, H1f0, Habp4, Hadh, Hbs1l, Hhatl, Hmgn1, Hnrnpk, Hspa5, Hspa8, Hspb6, Hspb8, Hspe1, Ibsp, Idh3g, Igfbp5, Immt, Inha, Irf7, Itm2c, Jup, Kansl2, Kgd4, Klf6,
Pnp, Lage3, Larp4b, Ldha, Ldhb, Ldhd, Lix1l, Lman1, Lmcd1, LOC100910973, LOC685548, LOC690109, Lrrfip1, Lrrfip2, Macrod1, Map2k1, Mbd3, Mcee, Mdh2, Micos10, Mims1, Mpc1, Mrfap1, Mrpl16, Mrpl17,
Mrpl28, Mrpl41, Mrpl42, Mrpl45, Mrps16, Mrps18b, Mrps30, Mrps31, Mrps7, Mrps9, Mtch2, Myadm, Mylk3, Nap1l4, Napa, Ndufa3, Ndufa5, Ndufaf8, Ndufb11, Ndufb5, Ndufb8, Ndufs7, Nexn, Nit1, Nrep,
Ntmt1, Nudt4, Optn, Osbpl9, Otud4, Oxa1l, Pacc1, Pacsin2, Pacsin3, Palm2akap2, Pcbp1, Pcsk6, Pdlim3, Pgam1, Pgap6, Phb2, Phldb1, Pkdcc, Pkig, Pklr, Plec, Pln, Plpp3, Pmm2, Pmvk,
Podxl, Pofut2, Pole4, Polr2c, Polr2f, Ppa1, Ppp1r14c, Ppp1r3c, Ppp3ca, Psma4, Psma6, Psmb7, Psmd13, Psmd4, Ptpn11, Pts, Pxmp2, Qki, Raly, Rangrf, Rbm8a, Rbpms, Rbpms2, Rgs5, Rhot1,
Rnf10, Rnpep, Rpl12, Rpl23, Rpl29, Rps11, Rps20, Rrad, Rraga, Rrp7a, Rsad2, Rtl8a, S100a16, Sar1b, Scp2, Sdhb, Selenop, Sert1, Sf3b2, Sh3bgr, Shb, Slc16a1, Slc25a20, Slc25a4, Slc35f5,
Slc38a2, Smpd1, Snw1, Sparc, Spink8, Sptbn1, St3gal6, Stmn1, Sub1, Dst, Sypl1, Tagln2, Tbpl1, Tfrc, Thada, Timm21, Timm23, Timm8a1, Tle5, Tmem126a, Tmem147, Tmem256, Tmem38a, Tmem80, Tmod3,
Tnfrsf12a, Tnfsf12, Tomm22, Tpm1, Tpm4, Tppp3, Trap1, Trim72, Tsc22d1, Tspan3, Tuba1b, Tubb4b, Tubb5, Ube2f, Ube2g2, Ube2z, Ubqln1, Ucp2, Uqcrc2, Usp5, Vdac3, Vtn, Wdr1, Wsb2, Xirp1,
Ywhag, Zeb1, Zfp330
